Gene set: FOXN1
Species: Homo sapiens
Database: Harmonizome dataset LINCS L1000 CMAP CRISPR Knockout Consensus Signatures
Link: https://ncbi.nlm.nih.gov/gene/8456
Set type: gene perturbation
Association: gene-gene associations by differential expression of gene A following perturbation of gene B
Measurement: gene expression by L1000 assay

Increased expression (250):
SERPINA3, KRT7, IKBKE, CD59, FABP7, KRT19, POSTN, RARRES1, FCGBP, TUBB2A, GABRP, SERPINB5, AKR1B10, F3, DIPK1A, KRT17, MYBPC1, ACTG2, SFRP1, ELL2, VNN1, XIC, MMP7, F2R, FST,
CRK, LTF, PAWR, DKK1, AK4, DMTF1, GMDS, ACTA2, EPCAM, COBL, THBS2, SFRP4, PLA2G2A, GRB7, S100A10, DMAC2L, ZNF277, SLC6A14, C3, KLF6, ADH1B, CHRDL1, TESC, TXNIP, CXADR,
SLC1A1, TNC, TFF1, RPS6KA1, PIP, CP, KLF9, HSD17B2, KRT14, AP1S2, MAP7, GFPT2, HDGFL3, IRS2, CSRP3, ZKSCAN1, AP1S1, MYO1B, TCIM, SCGB2A2, FHL1, PALLD, MRPS16, CEMIP, NEAT1,
HPRT1, GBP2, CEP15, KYNU, LGALS4, MARCKS, SPATS2L, MOXD1, ATP8B4, CCNA2, TMEM158, CLDN8, CEL, CX3CR1, ASPN, LINC00623, STK10, DSP, GUSBP3, TEX10, DNAJC15, RIOK3, RNF128, DNAJC12, ANXA2P2,
COMMD3, HIGD2A, EIF3I, PDE4B, TBC1D31, CNR1, PTPRZ1, TAGLN2, CRYAB, FAM169A, F2RL1, ROPN1B, CAST, PERP, SSX1, IPO7, CCN2, VSIG4, PTPRN2, SCRG1, GLUL, CD1E, CXCL5, SLC25A6, NUSAP1,
CAV1, CALB1, ELK3, TM4SF4, CLCA1, TMSB15A, ALDH1A3, S100A2, VCAN, ANGPT1, CXCL8, NSUN5, LYPLA1, NEBL, SORBS1, FXYD3, LAMC2, SAMD4A, CST1, LRRN3, APOD, MB, IL17RB, CPE, S100A14,
CORO1C, ACD, SERPINB8, PMEPA1, BAD, YWHAZ, ZNF22, ATP6V1F, INHBB, CLTB, CDC42, PELI1, NPR3, PTHLH, BTF3P11, E2F2, PADI2, WNT2, ETHE1, RAMP1, BCL11B, MGP, ADAMTS5, CHI3L2, CA8,
MUC2, OXA1L, PLAU, MSMO1, GRIA1, ABHD2, PPP1CC, CPVL, ATF3, CBR3, GREM1, H2AC25, ZNF721, PDPN, TAGLN, PLEK2, MSR1, CDK5RAP3, EIF3H, SEL1L3, CD52, GPR37, NUDT11, KLF5, RSL1D1,
GEM, IQGAP2, ITGB6, TSPAN1, BCAP29, POT1, DTNA, NMD3, INHBA, SERPINF1, PDLIM3, GTF2H3, AQP4, SPINK4, MAMLD1, TANK, PSMD3, IRF6, GABRA5, KHDRBS3, PRKAB2, NIP7, CD2, TDO2, RPS5,
GFAP, SLN, EFNA1, CLDN7, DNMT3B, TFPI, EIF3E, CCNB1IP1, PAK1, MARCHF3, DUSP10, ENPP1, ZNF195, TPD52, ALDH1A2, CHMP1B, ENC1, USP2, OSMR, SCAMP1, CYP3A5, CRAT, JAM2, RFC2, KLF4

Decreased expression (250):
VCAM1, ADIRF, ENPP2, RNASE1, BLTP2, CYP4B1, BCAT2, IL1R1, PDGFD, GMPR, LY6E, PCNA, TNS1, SUPV3L1, ENG, DDX42, RGS5, DLK1, CLU, SERINC5, EPHX1, CSF2RB, ZMIZ1, CST7, MS4A3,
MPRIP, PLXND1, CD74, S100A12, FBXO21, CTNND1, ARHGEF4, TMX4, IGFBP2, GCA, CDS2, CLC, DNAJA3, ELANE, ISYNA1, GPD1L, KCNK3, CD9, MELK, TMEM131, SMAD7, ANPEP, ACSL1, SNCG, LAMP1,
ARID4B, SST, FGFR1, CRABP2, RAB5B, PDZD8, SLC25A13, PLCB1, FGFR3, GNG11, SMC1A, GREB1, LDOC1, FOLR1, PFKFB3, TRIB3, LAMP5, LAMC1, COPG1, BST2, CD93, RAB8A, NDRG1, RHOBTB1, GPNMB,
FKBP4, AKAP8, RPS4Y1, RGS3, NKG7, SRGN, CSGALNACT1, SUCO, TYROBP, RPS6KA2, SELENBP1, PBX2P1, JUP, SLC30A1, AMOTL2, CCN3, NHS, FOXO1, P3H4, NEFH, AGRN, ERLIN1, PDZRN3, CALR, MTHFD1,
RASSF2, ESYT1, PLAGL1, LAMA5, SCRIB, RAPGEF5, SETBP1, SEZ6L2, SERPINB2, COL16A1, TOB1, FAM168B, DEFA4, GAB2, ACSM3, DENND1B, SMAD6, EPB41L1, PPIP5K2, PKP4, RNF130, ABCC1, PLA1A, KIF2A, SLC39A8,
EMX2, HOXC10, QPCT, NOTCH3, WT1, KIF1A, TBL1X, BNC2, TOR1AIP1, MECOM, CTSG, DEGS1, DENND5A, DHRS2, DOCK10, COXFA4L2, MSX1, WWC3, SMG7, SLC7A1, TSPAN14, CDC42BPB, ZFHX3, SAMSN1, DAAM2,
MGRN1, SLC6A8, CAMSAP2, SUPT6H, BRD4, CRIP1, PDE8A, SRPRA, DPAGT1, ID4, RGL1, CTSA, STT3A, CELSR1, CD22, CYFIP2, CACNA2D2, ERG, MATN2, ARFGEF2, RNF38, TTC39A, CENPB, PFKM, CALML3,
CISH, CAB39, MBNL2, PPP1R16B, COBLL1, FKBP9, POLE2, GFOD3P, ASPM, ZNF185, SLC7A8, PLA2G4A, SERPINI1, SIDT2, QSOX1, ETV5, FRZB, STC2, SCARA3, TCTA, MCM6, SOX12, GBE1, LGALS3BP, FASTKD5,
PLCL1, NSG1, FAM13A, ESR1, EHD3, NPR1, CCL2, PLEK, ITIH5, RAB38, KAZN, FBXL14, IGLL1, SPAG16, PRAME, ALDH4A1, KDM3B, SLBP, SCAMP4, SECISBP2L, SEMA4C, ABCC4, LIMCH1, NEFM, TIMELESS,
ANKRD27, SORL1, CD320, SLC14A1, ABCA2, PTPRE, FLOT2, SUOX, MMP2, TGOLN2, SPAG5, PRKDC, NECTIN3, GALC, ZNF512B, AOC1, PTPRK, AZU1, SYNPO, PRKCI, CD38, CREBBP, HPN, ENTPD4, PLEKHA5
